DAPK3 knockdown 96h PC3
Homo sapiens, Enrichr library L1000 Kinase and GPCR Perturbations

Set type: genes differentially expressed after knockdown, knockout, mutation or overexpression of the named gene
Resource: https://clue.io/

Up-regulated or higher (300):
ABHD18, ABL2, ACADL, ACHE, ACSBG1, ACTA1, ACTA2, ACTN1, ADGRB2, ADI1, AGAP2, ALLC, ANKRD11, AP2A2, AP4S1, APLNR, APOC1, ARID5B, ASIC2, ATP2B2, ATP2B3, ATRX, ATXN3, BLCAP, BMP1,
BNIP2, BYSL, BZW2, C5, CAB39L, CABP5, CACNB1, CAMK2B, CBLB, CCDC87, CCDC88A, CCT8L2, CDH8, CDK5R1, CDK5R2, CDKL3, CDKN2A-AS1, CEBPZ, CHN1, CLIC1, CLIC4, CLTC, CLUH, CNOT4, CNR1,
COL11A1, COL9A2, CPN1, CR2, CRP, CSF3, CSNK1G1, CTNNA1, CTNS, CXCL2, CXCR2, DAPK1, DAXX, DDIT4, DDX42, DMXL2, DNAJB6, DNAJC13, DSN1, DSTYK, E2F2, EDC3, EEA1, EEF1G, EGFR,
EIF2B5, EMILIN2, ENTPD2, ENTREP2, ERC2, ERO1A, EXTL3, F2RL2, FAM174B, FAM182B, FARS2, FBXO46, FDFT1, FGA, FGF8, FGFR4, FLJ20712, FMO5, FRMD4A, FRMPD4, FXYD7, GATA2, GCNT3, GDF11, GDNF,
GGA1, GLUL, GNB1L, GNL3LP1, GP1BA, GPR4, GRB2, GRIN1, H2AC13, H2BC21, HABP4, HAUS5, HCN2, HDLBP, HEXA-AS1, HLA-A, HLA-DPA1, HLA-DQB1, HNRNPC, HOXA4, HOXA5, HOXA6, HOXC8, HRAS, HRH1,
HSF2BP, HTR2C, HTR7, HYDIN, IER3, IGF2-AS, IK, IL12A, IL18BP, IL3RA, INHBA, INPP5B, INSIG1, INTS7, IRAK3, ITGAM, ITPKA, KATNIP, KCNG1, KIF3A, KIF5A, KIR3DL3, KIRREL1, KLF17P1, KRT19P2,
LARP4B, LILRA4, LIPA, LMAN1, LOC100287590, LPCAT1, LPCAT3, LRFN3, LSR, MADD, MAFK, MAP2K5, MAPK8IP3, MARK1, MAST3, MEAK7, MEF2D, MKRN3, MRTFA, MSC, MSH3, MTRF1, MVP, MXD4, MYBPC1,
MYDGF, MYOZ3, NAB2, NBR2, NCOA3, NF1, NFATC3, NFYA, NGB, NOL3, NOVA2, NSD3, NTHL1, NUDT7, OTOF, PACSIN2, PAF1, PAPPA, PCDHB6, PCDHGA1, PDCD11, PDE4A, PDLIM1, PEX16, PFDN4,
PFKFB3, PHKG2, PKD1L1-AS1, PKNOX1, PLEKHJ1, PLLP, POLR2F, PPP1CA, PRKAA2, PRKCE, PRPF40A, PSMD13, PSMD4, PSMD9, PSPH, PTPN12, PTPRC, R3HCC1L, RABEP1, RAD50, RAP1GAP, RASSF7, RASSF8, RB1CC1, RBBP9,
RBMXL2, RFX1, RGS6, RNF187, RNLS, RPLP2, RPS14, RPS6KB1, RUNX1, SCN2B, SDHA, SDK2, SEMA3C, SERINC3, SEZ6L, SIKE1, SLC12A5, SLC1A2, SLC22A7, SLC4A1AP, SLC9A1, SNX17, SOS2, SOX4, STX6,
STXBP5L, SYN1, SYT17, TAS2R4, TBC1D22A, TCF4, TET3, TGFA, TIMP2, TIPARP, TLN2, TLR4, TNKS2, TNS4, TOX4, TRAPPC3, TRIM31, TRMT1L, TSC22D3, TSEN2, TSGA10, TTBK2, TTF2, TTLL12, TTLL7,
TUBA8, TUBB4A, TUBB7P, TXLNG, UBE2A, UBE2D1, UNC5B, UPF3B, UPK3B, USP9X, VDR, VPS13D, WAPL, WASL, WDFY3, WNT6, WNT7A, YJU2B, ZFP2, ZFR2, ZFYVE9, ZNF143, ZNF184, ZNF562, ZSCAN9

Down-regulated or lower (300):
ABCC2, ABCD1, ACR, ACTG1, ADAM18, ADAMTSL4, AKAP4, ANXA7, APEH, APOO, ARID5A, ARL2, B3GAT3, BACE2, BBIP1, BECN1, BMPR1A, BMPR1B, BRCA1, BRMS1, BSCL2, BUB1, BUD23, C2CD5, CA5B,
CABYR, CACNA1B, CAPN10, CATSPERG, CCDC7, CCNF, CCNT2, CDC20, CDC25C, CDC6, CDC7, CDK2AP1, CDK4, CENPA, CENPN, CFL1, CHMP6, CHRNA4, CINP, CLCC1, CLCN2, CLN5, CLN6, COLEC10, CPB1,
CPED1, CPSF4, CRHR2, CRMP1, CRYGD, CSN3, CT62, CTAGE1, CTDNEP1, CYB561, CYP4A22, DARS2, DCAF17, DCK, DDX10, DGUOK, DHRS1, DHX34, DNA2, DPF1, E2F5, EDRF1, EEF1A1, EFCAB14, EFHC2,
EIF4ENIF1, EIF5, ELAC2, ENDOU, ENOPH1, EPB41L4B, EPN2, ERCC6L, EVX1, EXOSC9, FAM184A, FAM193A, FANCI, FASTK, FASTKD2, FBXW4P1, FGF7, FMO6P, FOLR2, FPR1, FPR2, FUBP1, GABRR2, GDI1, GET3,
GLP1R, GLRA1, GNPDA1, GP6, GRIP1, GSC2, GTF2F2, GUCA1B, GYPB, H2AZ1, HAND1, HCRTR1, HDAC6, HDHD5, HGC6.3, HOMER2, HPF1, HSF2, HSPA12A, HTR1D, HTR1E, ICMT, IDH3G, IFI16, IFNA1,
JPT2, KCNC2, KCNQ4, KIF1C, KIF20A, KLHL11, KLK14, KLRD1, KRCC1, KRTAP1-3, LGALS13, LMOD1, LOC100507284, LOC284244, LRRC20, LTK, LYSET, MARCHF7, MATR3, MCHR1, MCM3AP, MED15, MGST2, MKKS, MRPS2,
MSH6, MTMR1, MYOC, NAALADL1, NCLN, NEUROD4, NLE1, NOL12, NPY4R, NR1I2, NRP2, NUCB2, NUP205, OCLN, OGFR, OR10J1, OR12D2, OR1D2, OR1G1, OR2S2, OR7E24, OSBPL7, PADI4, PARP1, PART1,
PCGF2, PCNX4, PDSS1, PFDN5, PFKFB2, PGAM1, PHC3, PHEX, PHOX2A, PHTF1, PIGC, PIGG, PIMREG, PIN1, PLK4, PNMA3, PNPLA6, POGK, POLQ, POLR2C, POMGNT1, PPARA, PPIA, PPIL2, PPM1G,
PRCP, PRDM5, PRKAB1, PRR14, PRRG2, PSMA5, PSME2, PTGER3, PTGFR, PTGIS, PTPN9, PTPRJ, PUF60, QTRT2, RAB2A, RAD54B, RBBP6, RBM12B-AS1, RBM6, REC8, RFC1, RFC5, RFPL3S, RNF10, ROBO4,
RPH3A, RPL23A, RPL32, RPL41, RPLP0, RPS10, RPS12, RPS15A, RPS18, RPS19, RPS24, RPS29, RPS3, RRN3, RUVBL1, RXYLT1, SCLY, SDHD, SDR39U1, SEC31B, SERPINB6, SGCB, SIRPB1, SLC13A3, SLC35B1,
SLC35F2, SLC35F6, SNAPC5, SNRNP40, SPATA31C2, SPTBN4, SRBD1, SRM, SRSF11, SUV39H1, TASOR, TBR1, TCEAL1, TCP10L3, TEX28, TGFBR2, TIAM2, TIMM8A, TM2D1, TM9SF1, TMEM183A, TMEM50A, TMEM74B, TNFSF12, TPO,
TRAFD1, TRIP13, TRMT61A, TSPAN4, TTC19, UBE3C, UBR7, UBTF, UROS, USP1, VCP, VCPIP1, VENTXP1, WNT10B, WSCD1, XPNPEP1, YTHDC2, ZBTB5, ZFYVE21, ZNF174, ZNF362, ZNF556, ZNF586, ZNF695, ZNF74
